Organism: Homo sapiens
Source: CM4AI KOLF21J CRISPRi Gene Perturbation Atlas, Harmonizome

Up-regulated genes (273):
ABCA8, ABLIM3, ACTR3C, ADAMTS15, ADGRE3, ADGRG1, ADPRHL1, ADRA1B, AGO2, AGPAT3, AKAP14, AKR1B15, ALOX5AP, AMER2, APBB2, APOBEC4, ARHGAP20, ARHGEF15, ARL13A, ASTL, ATIC, ATP1A3, ATP2B3, ATXN7L2, AWAT1,
BAHCC1, BAMBI, BBS4, BIRC3, BOLA2, BSX, BTBD16, BTNL3, C10orf105, C14orf119, C18orf32, C19orf85, C1orf162, C1orf35, C3AR1, C3orf22, C5AR1, C7orf57, CAPN8, CARD18, CATIP, CCDC152, CCDC170, CCDC187, CCNB3,
CGB7, CHURC1, CKS2, CNGB1, CNR1, COL19A1, CPT2, CSNK2A3, CYP1A1, CYP20A1, CYP27B1, CYP4Z1, DAW1, DBI, DEFB127, DEPP1, DGCR6, DIRAS2, DLK2, DMRT1, DNAH9, DNAJC5B, DUSP29, ECE2, EDN1,
EFNA2, EGFL6, EGR3, EIF4A2, ELAVL3, ENTPD8, EPGN, EPHA10, EPS8, EREG, ESAM, FAAP24, FAM53B, FGR, FOXP2, FPR1, GALM, GAST, GBGT1, GBP6, GOLGA7, GOLGA8H, GOLGA8J, GOLGA8T, GPAT2,
GPRC5A, GPT, GRPR, GRSF1, GRXCR2, GTF2H3, GYS2, H3C14, HBZ, HIGD2A, HSP90AA1, HSPA5, IDO2, IGFL3, IL23R, IL2RG, IL36R, ITGA11, ITGB2, ITIH6, IZUMO3, KCNH4, KCNK4, KCNRG, KCNV1,
KL, KLK4, KRT86, KYNU, LACTBL1, LAMA2, LGALS4, LHFPL5, LOC124906010, LRG1, LRRC10B, LRRC36, LRRC72, LRRC74A, LRRIQ4, LY6H, LY6K, LYPD5, MARK4, MCIDAS, MCUR1, MEFV, MEIOSIN, MGAM2, MOS,
MPHOSPH6, MRM2, MSMP, MX2, MYADML2, MYH13, MYH15, MYMK, NAA11, NAPA, NBPF19, NELFB, NOX1, NPFFR1, NPIPA8, NPR3, NYNRIN, ODAD1, OR14A16, ORMDL1, P2RY1, P2RY13, PAG1, PAGE4, PCDH20,
PCDHGA7, PDE6D, PDILT, PDYN, PIK3IP1, PIK3R6, PKD1, PLA1A, PLA2G1B, PLA2G4F, PLAAT1, PLCD1, PLEKHG7, PLVAP, PMIS2, POU3F2, PRND, PRRT1B, PRSS38, PRSS41, PTGFR, PTP4A1, PTPN7, RASSF1, RASSF10,
RBMXL1, RERGL, RGS21, RHCE, RIIAD1, RLN1, RNASE6, RNF17, RPL3L, RSPO3, RTL5, SAMD15, SCG3, SCNN1G, SDSL, SERPINA5, SERTM1, SHISA3, SHOX2, SHQ1, SIGLEC15, SIX2, SLC17A8, SLC20A2, SLC2A9,
SLC30A4, SLCO2B1, SMIM45, SOD1, SOX30, SPI1, SPINT4, SQLE, STARD6, STRC, STYXL2, SULT1C3, SULT2A1, SUN3, SVOP, TAS1R1, TBC1D10C, TBC1D23, TBX21, TDRD9, TEX38, TEX52, TGM2, TIMCC, TLR10,
TMEM176B, TP53, TPH1, TRPC6, TUBB3, TXNL4B, UCP3, UGCG, UPK3BL2, USH1G, VMO1, VPREB3, VXN, WDR82, WFDC9, WNK4, XAF1, XPNPEP2, ZAR1L, ZFYVE16, ZMYND12, ZNF518A, ZNF738

Silenced gene: FKBP1B
